Gene list: AA-94-TU18_0.01uM
Species: Homo sapiens
Database: Harmonizome dataset NIBR DRUG-seq U2OS MoA Box Gene Expression Profiles
Description: Dose=0.01uM (Novartis)
Set type: drug perturbation
Association: gene-drug perturbation associations by differential expression of gene following drug perturbation
Measurement: gene expression by RNA-seq

Decreased expression (2):
PIM3, RPL32
